Gene list: Atracurium
Species: Homo sapiens
Database: Enrichr library LINCS L1000 Chem Pert Consensus Sigs
Set type: genes differentially expressed after treatment with a drug or compound
Resource: https://maayanlab.cloud/sigcom-lincs/#/Download

Up-regulated or higher (244):
ABCC10, ABCC5, ABHD4, ACTN4, ADAMTSL3, ADGRG2, ADGRL2, AHSP, AK4, AKR1B10, ALAD, ALDH3A2, ALOX5, AMIGO2, ANGPT1, ANXA6, AOPEP, AP1S2, APMAP, APOBEC3B, APOBEC3G, AQP3, ARHGEF3, AURKB, BEX1,
BST2, BTK, CADM1, CAP2, CAPG, CAPN3, CD46, CD52, CD74, CDC20, CEACAM1, CEACAM6, CEACAM7, CENPU, CES1, CHGB, CHI3L1, CLCA4, CNPY3, COL4A3, CPEB1, CPM, CREB1, CRNN, CRYAB,
CTSB, CTSH, CYP24A1, DACH1, DBI, DCT, DENND1B, DHFR, DIPK1A, DLD, DMXL2, DNAJA3, DPYD, DSTN, DUOX2, ENC1, ENO2, EPB41L1, EXT1, FABP7, FBP1, FBXW2, FGG, FGL2, FHOD3,
FLNA, FZD5, G6PD, GABRE, GALNT7, GBP1, GEM, GGH, GINS1, GNAS, GPNMB, GPRC5A, GPX3, GREB1, HERC6, HILPDA, HK2, HNMT, HNRNPA3, HPGD, IDH1, IFI44, IFI44L, IFIT1, IFRD1,
IGFBP3, IGFBP5, IGLL1, INAVA, IRS1, ITGA4, ITGB1BP1, JCHAIN, JMJD6, KANK2, KCNK3, KRT13, KRT19, KYNU, L1CAM, LAMP3, LAPTM4A, LBH, LGALS1, LGALS2, LGALS3BP, LIMCH1, LPL, LUM, LY6D,
LY6E, MEIS2, MFGE8, MMP7, MOXD1, MREG, MTRR, MYH10, NCAM1, NDNF, NEDD9, NEFH, NFASC, NPIPA1, NPTX2, NR2F1, NR3C1, NRCAM, NRN1, NRP1, OAS1, OBSL1, OLFM4, OLFML2A, OLFML3,
PADI3, PBX1, PCNA, PCP4, PCSK1, PCYOX1, PDE8B, PDGFRA, PDXK, PDZK1IP1, PDZRN3, PEG3, PFKL, PGC, PI4KA, PKM, PLAC8, PLAT, PLIN2, PLN, PLOD2, PLPP3, PNN, POFUT2, PPFIA4,
PPP2R5E, PROM1, PRPF4, PRUNE2, PTCH1, PTGER4, PTP4A3, PTPN13, PTPRO, PUF60, QPRT, RAD54B, RAP2A, RBPMS, RHCG, RHOBTB3, RIPK4, RNF167, RRBP1, RRM2, RRS1, RSAD2, S100A7, SCD, SEMA3C,
SETBP1, SLC14A1, SLC24A3, SLC25A32, SLC25A46, SLC2A1, SLC2A3, SLC47A1, SLC5A6, SLC6A14, SLIT2, SMAD7, SMC6, SNAP25, SNX7, SORT1, SPOCK2, SRSF5, STEAP3, STON1, SVIL, TFRC, TGM2, TGOLN2, THEM6,
TIA1, TKT, TLN1, TMED5, TMX4, TNC, TNIP1, TNS1, TNS3, TPM4, TRAF5, TRIB2, TRIM16, TSEN2, TTC3, TUBA4A, UGDH, VEGFA, YME1L1

Down-regulated or lower (246):
ABCG1, ABLIM1, ACAT1, ADIRF, AKR7A2, AKR7A3, ALDH1A3, AMACR, ANXA1, AP2B1, APRT, AQP1, AQP9, ARHGAP29, ASRGL1, ASS1, ATP5F1D, ATP5MC1, AZGP1, BAAT, BAD, BBOX1, BEX3, BMX, BST1,
CAB39, CAMKK2, CAMLG, CARD10, CAVIN3, CCL21, CD14, CD163, CD209, CD93, CDH5, CDKN2A, CDSN, CERS2, CGA, CHAC1, CHN1, CLDN15, CLDN3, CLDN7, CLEC3B, CLU, COBL, COL15A1, COL17A1,
COLEC12, CPS1, CSTA, CXCL5, CYCS, CYFIP2, CYP2C9, CYTL1, DAXX, DCXR, DDAH1, DDB2, DOCK4, DRC9, DSG1, DSP, DUSP6, ECI2, EFNA1, EIF5A, ELK3, ETNPPL, EVA1B, F12, F13A1,
F2RL1, F5, FABP5, FAM171A1, FAR2, FBXO2, FKBP14, FKBP5, FOLR2, FPR1, FSCN1, GAL, GAPDH, GAS6, GC, GOLGA8H, GOLT1B, GPX4, GRAMD1C, GSTZ1, HIP1R, HSPA2, ICA1, IFRD2, IGFBP2,
IKZF1, IL17RB, IL1A, IL1R2, IMPDH2, IQCK, ITGB4, KLK5, KRT14, KRT17, KRT5, KRT6B, LAMC2, LGALS4, LRRC59, LSM5, LYVE1, LYZ, MAFB, MAGEB2, MAP4K4, MAP7, METRN, MGMT, MLF1,
MMP19, MMP9, MMRN1, MNAT1, MT1E, MT1F, MT1G, MT1H, MT1HL1, MT1M, MT1X, MTUS1, MUC2, MYO1B, NAT1, NAV3, NDUFA1, NDUFB8, NFATC1, NGRN, NNMT, NTRK2, NTS, NXT2, OLFML2B,
OXA1L, PCCB, PCOLCE, PCSK6, PDCD4, PDLIM4, PELI1, PERP, PIK3IP1, PIP, PLAU, PLCG2, PPIC, PPIF, PPP3CA, PRRG1, PSMB3, PTPRD, PTPRN2, PXMP2, R3HDM4, RAB40B, RAMP1, RAPGEF5, RASIP1,
RELB, RHOC, RNASE1, RPL29, RPS5, RPS6KA2, S100A10, S1PR1, SAT1, SCGB1D2, SCGB2A1, SCGB2A2, SDC3, SELE, SELENOP, SELENOW, SEMA6A, SERPINA1, SERPINB5, SIRT3, SLA, SLC27A2, SLC27A5, SLC31A2, SLC39A8,
SLC7A11, SMURF2, SNCA, SPA17, SPAG6, SPAG9, SPON2, SPP1, SRGN, STK10, SYNGR2, TBC1D15, TEK, TESC, TEX10, TFF3, TGIF1, TLR2, TM4SF4, TMEM204, TMEM231, TNFAIP1, TNFRSF10B, TNFRSF12A, TNNT1,
TOB1, TPP2, TRAPPC2L, TRIM29, TRPM4, TSPAN1, TUBB2A, TXNIP, UBE2B, UGT2B15, UGT2B28, VAMP8, VWF, XPNPEP1, YBX3, YPEL1, ZNF264, ZNF329, ZNF423, ZNF586, ZW10
